Organism: Homo sapiens
Source: Enrichr library LINCS L1000 Chem Pert Consensus Sigs
Set type: genes differentially expressed after treatment with a drug or compound
Resource: https://maayanlab.cloud/sigcom-lincs/#/Download

Up-regulated or higher (248):
A2M ABCA1 ABCA8 ABCG2 ABHD6 ACTA2 ACTG2 ACTN4 ADAR ADO ADORA2B AGPAT2 AHNAK AICDA AK4 AKAP1 AKAP13 ALDH18A1 AMIGO2 ANGPT1 ANO1 ANXA6 APBB2 APOBEC3A APOBEC3B
ARHGEF40 ARL6IP1 ARL6IP5 ASCL1 ASF1B ASPM ATP2A2 AURKB BSG BST2 CA12 CA4 CANT1 CAPN6 CAST CCNA2 CCND1 CD99 CDA CDC20 CDCA4 CEACAM1 CEACAM6 CENPF CHP2
CLCA4 COL4A5 COL4A6 COL7A1 COL9A3 CREB3L2 CRIP1 CYP2J2 CYP4B1 DCUN1D4 DDX17 DDX42 DHRS2 DHRS9 DICER1 DIO2 DKC1 DLK1 DLST DMD DTL DTX4 DUSP7 DYRK2 EDNRA
EIF2S3 ELAVL1 ENC1 FABP5 FADD FASTKD5 FBXO11 FERMT1 FGFBP1 FGFR3 FLNA FN1 FNBP1 FSCN1 FUS GABRE GALNT6 GDI2 GEMIN4 GINS2 GNAS GPC3 GRK5 HAS2 HERC5
HJURP HK2 HNRNPA0 HNRNPAB HOPX HPGD HSD11B2 HSD17B2 HSP90B1 IARS2 ID1 IFI44L IFIT1 IGF2BP3 IKZF1 INAVA ISG15 IVNS1ABP JPT1 KIF20A KIF2C KLF9 KPNA2 LGALS1 LGALS3BP
LMNB1 LMO4 LPL LRRFIP1 LY6E MAGEA12 MAGEA3 MAGEA6 MAPK6 MATN2 MCM10 MCM2 MCM3 MECOM MEIS1 MGLL MMP28 MPO MS4A12 MX1 MX2 NBEAL2 NBPF10 NCOR2 NES
NETO2 NID1 NOLC1 NOP16 NRP1 NTAN1 NUP85 OAS1 OAS2 OAS3 OASL OLFML2A PACSIN2 PAF1 PBX1 PCNA PCSK6 PDZD2 PEG10 PEG3 PFKP PGAM1 PIM1 PITX1 PJA2
PLAC8 PLCXD1 PLIN3 PLK1 PLP1 PLS3 POGK POLR2I POSTN PRAME PRC1 PRRC1 PSMD10 PTGER2 PVALB RABGAP1L RASSF2 RBM34 RFTN1 RGL1 RGS13 RHOBTB3 RPS6KA5 SAMSN1 SCGB2A1
SERPINA1 SERPINB5 SFTPA2 SFTPB SHCBP1 SLC26A2 SLCO3A1 SLPI SNAI2 SNRPB SOBP SPAG5 SPARC SRSF1 SSH1 ST3GAL5 STK10 TAGLN2 TASOR2 TBC1D2B TBX2 TCEAL2 TDP1 TENT5A TF
TGFB1 TGFBR3 TIMP3 TNNT1 TNS3 TPX2 TREM1 TRIP13 TUBB TUBB4B TUBB6 TYRP1 U2AF1 UGT2B17 VDAC1 VPS35 WFDC1 YME1L1 ZDHHC11 ZNF395 ZNF586 ZNF589 ZWILCH

Down-regulated or lower (245):
KCNK3, CRYM, GPNMB, LY96, S100A8, HSPA1A, HSPA6, CNPY3, BACE2, C1S, CCNB1IP1, FCER1A, CTH, PTPRN2, MLF1, RCN1, IPO13, PENK, COX7A1, SFRP4, PNKP, ATG101, RBM3, SYT1, ZFAND1,
MYB, SEL1L3, RHOB, APOC1, HMOX1, BANK1, VAMP8, NUPR1, TPD52L1, ALDH1A1, MAFB, GZMK, KRT7, APOC2, AGT, IRS2, CHI3L1, TXNDC9, RND3, LST1, QPCT, CSGALNACT1, CA2, TBC1D31, RAI2,
TPSAB1, TMEM123, RTN1, DNAJB9, CCL19, VPREB3, PLGRKT, DHRS7, SMCO4, GOLT1B, CIAO3, GNG11, PSMB9, SERPINA3, BCL2L1, LEF1, ITGAE, ME1, LGR5, C1R, KLRK1, AAMDC, MAP7, ARHGAP29, ZHX2,
PLAAT3, BAZ2B, LACTB2, SCG5, TMEM126B, MFSD1, RLN2, WBP2, FCER1G, SH3YL1, CEMIP, PSMD2, SNX10, TNFRSF11B, P2RY14, TGFBI, CD38, ODC1, TWF1, DEPP1, CASP4, BEX1, MET, NPY, APOLD1,
MAP1LC3B, CFB, FOXG1, CCN3, ASS1, NNMT, YPEL5, TNFAIP8, OLA1, HLA-DMB, HBD, OGFOD3, IGFBP2, S100P, DNAJC12, ELOVL5, PTS, EMX2, EPCAM, EGR1, STEAP1, CDH6, GZMA, FZD6, PCP4,
CD7, TRIB2, LSM5, COMP, DDIT3, LYZ, CLDN3, CDK19, GCA, FIS1, NUDT9, ZNF423, IGFBP5, ZBTB18, DDAH1, AZGP1, UCHL1, VTCN1, SPOCK1, CXCL8, PSAT1, SLC38A1, SOD2, RNASE6, CSTA,
ORC4, ABCB1, MT1M, MAL, S100A9, CTBP2, ASNS, CCN2, SYBU, NADK, MMP7, MFAP5, OAT, MS4A4A, IFRD1, ADAMTS1, CXCL9, AGTR1, GADD45A, GSAP, AKR1C3, CD200, GATA3, PUF60, DEPTOR,
P4HTM, VCAM1, C2CD2, CCL2, EDEM1, PRKAR2B, HLA-DOB, DEF8, TGFA, TNFSF13, SP2, SHTN1, SOCS2, NBL1, DNAJC6, CLU, DHRS3, AKAP7, UNC50, MS4A6A, MRPL33, CHAC1, LCN2, APOD, EGF,
AKR1B1, CXCL6, PRKCH, MANSC1, CPVL, TSPAN13, DCLK1, IL15, EAF2, GDF15, KYNU, COBLL1, KRT15, NAMPT, F13A1, CLDN4, SCUBE2, BIK, TSPYL1, LYN, PLAAT4, CFI, TSPAN7, DOK5, CCN1,
CYP1B1, VLDLR, HDAC9, OSBPL10, CD27, CXCL11, RNF167, CD2, FAM171A1, LTF, BBIP1, PRDX2, CRYAB, HIKESHI, SNAP25, SC5D, HBB, GEM, FADS3, PRUNE2

Gene list: Methapyrilene
